MTX3
Homo sapiens, CM4AI KOLF21J CRISPRi Gene Perturbation Atlas, Harmonizome

Up-regulated genes (227):
COX7A2, CFAP276, OR2A25, ASIC3, UMODL1, PRSS37, PYCR3, TNFSF4, STEAP4, TAP1, TRIM75, LMBRD1, PENK, AQP7, PTGIR, STAT3, FABP9, ARGFX, PSPN, CRH, P3H3, BHMT2, AMDHD1, ISLR, PBOV1,
DGAT2L6, SLC2A7, CD209, NEURL3, CCDC87, CYBB, SLC35G5, CLEC20A, CD320, MS4A13, TMEM156, HMX3, IL21R, C22orf31, TTC22, NR5A1, ZNF501, TNNI2, CDH3, CDKN2B, PDGFRB, MUC20, SHC1, BSND, DPH7,
GJB5, RAD9A, MMP24, SOST, ATXN1, TNFRSF14, SERPINB11, RABIF, AP5B1, LY86, C17orf113, GAD2, MSH4, FDX2, PLEK2, SERPINB5, KCNE1, ALDH3B1, GRAP2, SLC6A3, SCNN1G, PRB1, PRSS57, HAO2, ANXA1,
DRC5, MFAP4, IL18, USP48, ACKR1, MMP12, LDHAL6A, PFKM, ASB10, CALHM5, SCRT1, HLA-DQA1, CST7, PCDHA12, AIRE, GTF2H1, SPATA31F1, CST4, QNG1, IHH, DUXB, RCHY1, STPG3, SLC4A9, MMP10,
DNM3, TNFRSF19, SPAG8, EGR2, CCNO, ZNF98, RBP4, ATG13, TOMM20L, NUTM1, DEPP1, CCNB3, SEC14L3, PLAAT4, POTEF, IL12A, TUBB8B, GJC2, ADCY5, PCDHB6, MRGPRX3, IL5, KCNF1, TMPRSS15, UCP1,
F5, FAM43B, APOBEC4, MBOAT4, GREM1, OTOS, CKM, CDK15, ZFYVE26, SMCP, SDSL, PCDH20, ZFX, CARNS1, DNASE1L2, HYAL2, KYAT1, CD5, GOLGA6L4, ACOT12, RIN2, ANGPTL8, RIIAD1, BTBD9, OAS1,
CNTN6, OTOL1, C3orf80, GDF10, ZNF195, RGS8, UGT2B4, DQX1, ICAM1, TBC1D26, SST, TEKT1, POF1B, C1D, OR14J1, PPP1R14C, PTPN20, TYR, MAGEB17, TUBA3D, THEMIS, CD8B2, PPP2R2D, ZPLD1, SPDYC,
DUSP5, DEFB109B, CIBAR2, PGR, CYP2C19, NOTCH2NLR, CDHR5, TBC1D28, SLC25A22, TMEM40, SFTPB, CLRN1, KANSL3, FHOD3, CACNB1, DEFB134, MYADML2, ANXA4, VCX, AADACL4, CTXN2, TRPM5, CENPH, TRPC5OS, MOS,
DOK1, WNT16, ASB15, RORC, PPP1R3A, FMR1, GNPDA2, LGI1, CRAT, PDZD9, ISL2, SARM1, LRRC24, CCDC116, SERPINA6, PRAMEF12, CD8A, TAS2R5, WFDC6, MPPED1, KLK12, REPIN1, XKRX, SLC38A8, IFNL4,
NKX6-2, GPC3
